Organism: Homo sapiens
Source: Harmonizome dataset LINCS L1000 CMAP Signatures of Differentially Expressed Genes for Small Molecules
Set type: small molecule perturbation
Association: gene-small molecule associations by differential expression of gene following small molecule perturbation
Measurement: gene expression by L1000 assay

Increased expression (108):
FADS1 CYP1B1 MXI1 GOLGA8A ARHGEF2 SQLE DNAJB2 VGLL4 ATF3 POU2AF1 VCAN PSAT1 INHBA APOA1 CBS MARS1 LSS XPOT BNIP3 MAGEA3 UFM1 EIF4EBP1 EBP MAP1LC3B PSAP
MAGEA6 IGHD KLF9 CCND2 FGG ADM FOXO3 MSMO1 TSC22D3 COL11A1 BHLHE41 HILPDA SLC7A11 TMEM97 LPIN1 KDM3A HMGCR TIMP3 PLOD2 CDK19 LDLR TTC3 ATP1B1 DDIT4 SPAG4
FDFT1 INHBB SLC5A3 CARS1 PGM1 BACE2 FADS2 DHCR24 P4HA1 PCK2 FDPS IGHM HERPUD1 SPARC IGFBP3 DNAJB9 NSDHL ALDOC ALDOA IDI1 SLC2A3 ACLY DHCR7 1060P11.3 ACKR3
CTSE KRT17 NDRG1 PGK1 COMP FAM13A SC5D CDKN1A CLIC4 PPARG CYP51A1 PIK3IP1 FHL1 SCD AARS1 NUPR1 SOX4 HMGCS1 HK2 VEGFA CD24 SLC7A5 GFPT1 SCARB1 STC2
PFKFB3 DSP MYO6 INSIG1 CALD1 BTG1 SDC4 MTHFD2

Decreased expression (36):
SRGN KPNA2 LYPD1 LRRC17 PODXL MAN1C1 PLAAT4 NR2F2 ENDOD1 CD320 CDKN2C SPARCL1 DPYD CFB CFI FBLN5 CDC20 H2BC7 ACP5 SLIRP HES1 PRKAR2B CXCL1 CHI3L1 FMO1
KIF20A CCNF TGFBR2 WWTR1 ALDH3A1 H2BC9 H2BC12 FBLN1 HOXB7 GPM6B H2BC12L

Set: BRD-A08003242_RHODOMYRTOXIN B_VCAP_24.0_h_10.0_um
